CPC006 NCIH1694 6H-ski ii-40.0
Homo sapiens, Enrichr library LINCS L1000 Chem Pert

Set type: genes differentially expressed after treatment with a drug or compound
Resource: https://clue.io/

Up-regulated or higher (75):
IDH2 BAHD1 BCAT1 ELL HSPH1 ANXA2P1 ADGRB1 ZKSCAN5 HNF4G DDB1 WASHC3 CLCNKB LAMP1 FAIM CLPP CLN8 ANXA2P2 SLC27A3 CEP68 PTK2B E2F3 ALDH18A1 FAM149B1 MELK S100A13
IL6ST ATP9A POLG2 CLU ATRAID KNL1 ZNF586 ADH5 CORIN OGFOD2 EDA DUT PRODH AAK1 ARFRP1 EIF4B NOX4 LRRC41 COCH TRIM13 LAGE3 NR3C1 ATXN2L CALU DICER1
ENSA DYNLT3 RTN3 DNTTIP2 POU3F2 PLCE1 ARHGDIA CD40 AZGP1P1 CYP2J2 CCR9 HSP90B1 C5 PKIG CDADC1 HOMER2 CACNB2 MIA2 PHGDH IFNAR1 DNAH3 BIN3 C10orf95 CPD IGHM

Down-regulated or lower (64):
- PLEKHH3 (pleckstrin homology, MyTH4 and FERM domain containing H3)
- BBS10 (Bardet-Biedl syndrome 10)
- OR10J1 (olfactory receptor family 10 subfamily J member 1)
- BRD3OS (BRD3 opposite strand)
- ZSCAN12 (zinc finger and SCAN domain containing 12)
- ZNF787 (zinc finger protein 787)
- IARS2 (isoleucyl-tRNA synthetase 2, mitochondrial)
- CSNK2A1 (casein kinase 2 alpha 1)
- DNAJC1 (DnaJ heat shock protein family (Hsp40) member C1)
- FFAR2 (free fatty acid receptor 2)
- ZSCAN5A (zinc finger and SCAN domain containing 5A)
- ATP6V0E1 (ATPase H+ transporting V0 subunit e1)
- BTBD7 (BTB domain containing 7)
- RAB11FIP2 (RAB11 family interacting protein 2)
- CRYGB (crystallin gamma B)
- EGOT (eosinophil granule ontogeny transcript)
- TIMM17B (translocase of inner mitochondrial membrane 17B)
- ZSWIM1 (zinc finger SWIM-type containing 1)
- ZNF79 (zinc finger protein 79)
- FBLN2 (fibulin 2)
- HSPA1A (heat shock protein family A (Hsp70) member 1A)
- DBH (dopamine beta-hydroxylase)
- ZWINT (ZW10 interacting kinetochore protein)
- ANK1 (ankyrin 1)
- NUDT7 (nudix hydrolase 7)
- KNG1 (kininogen 1)
- ZNHIT6 (zinc finger HIT-type containing 6)
- G6PC2 (glucose-6-phosphatase catalytic subunit 2)
- ABCF3 (ATP binding cassette subfamily F member 3)
- ZNHIT3 (zinc finger HIT-type containing 3)
- EPHX2 (epoxide hydrolase 2)
- TMEM94 (transmembrane protein 94)
- GNG5 (G protein subunit gamma 5)
- IGF1R (insulin like growth factor 1 receptor)
- ZNF83 (zinc finger protein 83)
- ARHGAP25 (Rho GTPase activating protein 25)
- PPIL2 (peptidylprolyl isomerase like 2)
- ZSCAN18 (zinc finger and SCAN domain containing 18)
- ZWILCH (zwilch kinetochore protein)
- ANO10 (anoctamin 10)
- CRYGC (crystallin gamma C)
- EXT1 (exostosin glycosyltransferase 1)
- ZNF783 (zinc finger protein 783)
- SHTN1 (shootin 1)
- NRTN (neurturin)
- HLTF (helicase like transcription factor)
- CADM4 (cell adhesion molecule 4)
- API5 (apoptosis inhibitor 5)
- ZNF821 (zinc finger protein 821)
- STAT5B (signal transducer and activator of transcription 5B)
- PHC1 (polyhomeotic homolog 1)
- IL1R1 (interleukin 1 receptor type 1)
- ZNHIT2 (zinc finger HIT-type containing 2)
- FAH (fumarylacetoacetate hydrolase)
- ATP8A1 (ATPase phospholipid transporting 8A1)
- ZSCAN2 (zinc finger and SCAN domain containing 2)
- NAV2 (neuron navigator 2)
- NRSN2 (neurensin 2)
- ABR (ABR activator of RhoGEF and GTPase)
- ALDH3B1 (aldehyde dehydrogenase 3 family member B1)
- ACSBG1 (acyl-CoA synthetase bubblegum family member 1)
- ALOX5AP (arachidonate 5-lipoxygenase activating protein)
- DDX27 (DEAD-box helicase 27)
- HLF (HLF transcription factor, PAR bZIP family member)
